Organism: Homo sapiens
Source: Harmonizome dataset NIBR DRUG-seq U2OS MoA Box Gene Expression Profiles
Set type: drug perturbation
Association: gene-drug perturbation associations by differential expression of gene following drug perturbation
Measurement: gene expression by RNA-seq

Increased expression (2):
- TPI1 (triosephosphate isomerase 1)
- SURF1 (SURF1 cytochrome c oxidase assembly factor)

Gene set: BD-45-WH14_10uM
Dose=10uM, HC067047, TRPV4 gene inhibitor targeting TRPV4 (Novartis, 2742550)
Link: https://pubchem.ncbi.nlm.nih.gov/compound/2742550
